Organism: Mus musculus
Source: Enrichr library RNAseq Automatic GEO Signatures Mouse
Set type: genes differentially expressed between conditions of a GEO RNA-seq study

Up-regulated or higher (250):
Enpp1 Gm28035 Asb6 Lrrc1 Fam20a Aqp6 Cyb5r4 Rabl6 Guca1b Clec3b Rgs5 Arl4d Snrnp48 Thg1l Tbc1d4 Rhot2 Ramp2 Gm44911 B3gnt2 Aldh18a1 Ccdc28b Sln Tyw1 Tm6sf1 Alyref2
Gm5316 Nwd2 Fam117a Flt1 Col9a2 Gcnt1 Cracdl Hnrnph1 C2cd2l Gm45140 Taf10 Irx3 Adora2a H2ac19 Nprl2 Unc13a Nit1 Nrros Hyls1 Cnpy4 Gm4204 Uba52rt Adrb2 Ppard Creld1
Aurka Fam107a Cdk2ap2 Nr4a3 Gm10036 Dynlt1b Rflnb 1700102P08Rik Rpl15-ps3 Ppt2 Ung Gtf2e2 Hes1 Tmem138 Amigo2 Polb Fcgrt Spag4 Gnb4 Hr Pigm Rgl3 Ppp1r13b Usp50 Gm10146
Tex261 Palld Hsf1 Unc5a Zmym1 Prr11 Gm12918 Chd9 Ptpn13 Jcad Hopx Txnip Tdrd5 Tceal5 Tns2 Svil Slc29a2 Epha2 Adgrl4 Zfp410 Abcc9 Kremen1 Slco4a1 Ift54 Gm15459
Synpo Cox18 Zw10 Timp4 Hmcn1 Ercc1 Syvn1 Txlna Afdn Trim67 Tra2a Gm2237 Slc22a13b Nostrin Fbxl19 Pcdhb11 Xpo1 Orai3 Banp H2-T7 Med25 Flt4 Nfxl1 Hmmr Gm14322
Septin11 Ttc32 Gm18451 Dzip1l Arhgap26 Cemip Emid1 Fam174b Acot8 Pnpla7 Proca1 Kcne5 Ube2t Etl4 Atp10a Mrrf Zhx3 Kctd6 Rnf19b Inpp5j Man2a1 E4f1 Cog1 Hsd3b7 Gm15542
Lhx5 Tnni3 Sfpq Mcu P4ha2 Pdss1 Sox18 Limd2 Gm21092 Phax Pla2g6 Gamt Mns1 Mybpc1 Bloc1s2 Stk36 Dpf1 Vipr2 Gm9843 Ly6c1 Raver2 Bltp3a Gm14387 Myom1 Gm16199
Gm8624 Ypel4 Pbx2 Itga10 Chka Lims2 Cep85 Gm2026 Gabra2 Igfbp3 Dusp5 Fam219b Dmc1 E030030I06Rik Thop1 Thap7 Pcdha8 Ldlrap1 Gm45015 GM9864 Prrt1 Ctnna3 Dipk1c Sp5 Sh3bp5l
Cnot3 Tsen2 Pcdha3 Akt2 Rexo4 Pim2 Mylk Wbp1l Mafg Mt2 Mgarp Ccn3 Rasl10b Gabrd Ftsj1 Csrnp1 Ryr1 Gm7488 Mrpl40 Mpp7 Plac9 Surf6 Zfp69 Rnf144b Inafm1
Atn1 Gm28557 Gm4724 Sarm1 Gpr12 Dusp14 Lbhd1 A930033H14Rik Gdf10 Apba3 Eomes Cyp4v3 Ca7 Lrrc51 Fbxl22 9330159F19Rik Mrm2 Sap25 Phactr4 Angptl6 Ppil4 Rbms2 Gga2 Ptges3-ps Ntf3

Down-regulated or lower (250):
Chst7, Zfp438, Prkaa1, Zfp433, Ing5, Baz1a, Tdg, Gm10163, Pbld2, Pld4, Stmn4, Cx3cr1, Crispld1, Zfp94, Fstl5, Gdf11, Carf, Tmem150c, Taf11, Prr5l, Erbb4, Cpne6, Cpne2, Fbxo32, Chrna4,
Lrfn5, Pttg1, Ctnnbip1, Slc35a5, Scn3a, Cbr3, Scd1, Ldlr, Dock10, Kctd4, Tmem229a, Adhfe1, Rbm20, Tmprss3, Tgtp2, Olfml2b, Rwdd2a, Efnb3, Vgll4, Srebf1, Gm1980, Fdft1, Tmem278, Rai2, Olfml1,
Adra1b, Pxdn, D430019H16Rik, Tril, Laptm5, Rag1, C1qc, Cd276, Galnt6, Fstl1, Irx1, Pcdh10, Zfp709, Prl2c2, Mpeg1, Sox10, A830018L16Rik, Pls1, Rgs17, Crtac1, Grip2, Oprl1, Cdh20, Litaf, Cntnap5a,
Tcf7l1, Mog, Gjb1, Ndst4, Pcdha5, Pou3f1, Minar2, RP23-325D10.3, Zmat1, Ctxnd1, Meis2, Aspa, Timp2, Atp6ap1l, Cbln4, Sdk1, Tmem125, Gpn2, Pak6, Znf41-ps, Atp6-ps, Sec14l2, Hmgb3, Vat1, Gpr37,
Plekho2, Kcnq5, Dtwd2, Ahcyl, Ighm, Cntnap4, Adnp, Tagap, Gabra5, Lnx1, Cdk18, Trim36, Pyroxd1, Mag, Nsg2, Slain1, Plau, Fa2h, BC004004, Grm5, Ccdc88c, Stard4, Fam3c, Zfhx3, Lysmd3,
Mfap3, Il33, Kcnc2, Erbin, Stoml1, Gpr26, Shroom2, Etfrf1, Gm43841, Siglech, Cd83, Gpc5, Ngef, Trp53rka, Atp5l-ps1, Rasgrf2, Ociad1, Scn4b, Erbb3, Sh3pxd2b, Fscn1, Itpkb, Bid, Cyp2j6, Pllp,
Pbx4, Hgsnat, Txlnb, RP23-316L10.2, H2ac18, Sack1h, Gm14824, Elfn2, Ramp1, Sqle, Pabpc1l2a, Zfp941, Ca13, Gm28661, 2310030G06Rik, Nt5dc1, P2ry13, Fgfr2, Baiap3, Bcl11b, Deptor, Chrnb4, Msmo1, Cdh11, Cntnap2,
Pcp4l1, Rassf4, Gdpd3, Eml2, Zfp365, Clec7a, C3ar1, Asah2, Fbxl4, Pex5l, Znrf2, Gm3696, Itgb2, Zcchc12, Mid1ip1, Trp53bp2, Nat1, Basp1, Nrgn, Tenm4, Tpbg, Pcdh7, Slc17a6, Ntmt1, Zfp36l2,
Bend5, Ptgs1, Hfm1, Sp6, Cacna1h, Csf1, Gsg1l, Birc3, Phlda3, Slc37a1, Bpgm, Ppp1r3c, Gda, Acox3, Ncan, Gm10110, Depdc7, Exoc6, Gbp6, Trmt112-ps2, Rasgef1b, Hrh1, Zfp708, Serpinb9, Sox2,
Kazn, Gm7251, Serpinb1a, P2ry12, Slc6a11, Adgrg1, Arhgef28, Lrrc55, Lmo3, Zfp979, Sytl2, Zfp641, Mmp15, Ptprt, Gm3468, Ndufa11b, Atad5, Frmd4b, Chst9, Zfp809, Stk32c, Plekhh1, Zfp503, Creg2, Ntng1

Gene set: Alphat-Catenin Restricted Connection Autism GSE83084 1
Study: GSE83084
